Gene set: Clopidogrel_SNU-423
Species: Homo sapiens
Database: Harmonizome dataset Tahoe Therapeutics Tahoe 100M Perturbation Atlas
Description: Clopidogrel perturbation in SNU-423 cell line (Tahoe Therapeutics)
Set type: drug perturbation
Association: gene-drug perturbation associations by differential expression of gene following drug perturbation
Measurement: gene expression by RNA-seq

Increased expression (100):
- SOD2 (superoxide dismutase 2)
- NAMPT (nicotinamide phosphoribosyltransferase)
- UGCG (UDP-glucose ceramide glucosyltransferase)
- HIF1A (hypoxia inducible factor 1 subunit alpha)
- OGA (O-GlcNAcase)
- ELL2 (elongation factor for RNA polymerase II 2)
- PGK1 (phosphoglycerate kinase 1)
- FNDC3B (fibronectin type III domain containing 3B)
- MYH9 (myosin heavy chain 9)
- TRIO (trio Rho guanine nucleotide exchange factor)
- RB1CC1 (RB1 inducible coiled-coil 1)
- DCBLD2 (discoidin, CUB and LCCL domain containing 2)
- HSP90AB1 (heat shock protein 90 alpha family class B member 1)
- ZNF292 (zinc finger protein 292)
- ITGB1 (integrin subunit beta 1)
- PHLDB2 (pleckstrin homology like domain family B member 2)
- ARRDC3 (arrestin domain containing 3)
- SPAG9 (sperm associated antigen 9)
- TOP2A (DNA topoisomerase II alpha)
- ARL6IP1 (ARL6 interacting reticulophagy regulator 1)
- USP9X (ubiquitin specific peptidase 9 X-linked)
- NAV2 (neuron navigator 2)
- MYOF (myoferlin)
- JMJD1C (jumonji domain containing 1C)
- ANLN (anillin, actin binding protein)
- PJA2 (praja ring finger ubiquitin ligase 2)
- KLF6 (KLF transcription factor 6)
- SDC4 (syndecan 4)
- UBA6 (ubiquitin like modifier activating enzyme 6)
- LDHA (lactate dehydrogenase A)
- FNIP1 (folliculin interacting protein 1)
- ESYT2 (extended synaptotagmin 2)
- CTNNB1 (catenin beta 1)
- NPM1 (nucleophosmin 1)
- CADM1 (cell adhesion molecule 1)
- DSCAM (DS cell adhesion molecule)
- TENT5A (terminal nucleotidyltransferase 5A)
- MKI67 (marker of proliferation Ki-67)
- STAT3 (signal transducer and activator of transcription 3)
- AFDN (afadin, adherens junction formation factor)
- WTAP (WT1 associated protein)
- RAI1 (retinoic acid induced 1)
- CD164 (CD164 molecule)
- RBM39 (RNA binding motif protein 39)
- KIF4A (kinesin family member 4A)
- DIAPH3 (diaphanous related formin 3)
- STAT1 (signal transducer and activator of transcription 1)
- TNIP1 (TNFAIP3 interacting protein 1)
- SBF2 (SET binding factor 2)
- RPS18 (ribosomal protein S18)
- CTNND1 (catenin delta 1)
- ARFGEF3 (ARFGEF family member 3)
- KDM3A (lysine demethylase 3A)
- FHIP1A (FHF complex subunit HOOK interacting protein 1A)
- MXI1 (MAX interactor 1, dimerization protein)
- RAD21 (RAD21 cohesin complex component)
- FLNB (filamin B)
- GNAI3 (G protein subunit alpha i3)
- B2M (beta-2-microglobulin)
- UBC (ubiquitin C)
- SMAD3 (SMAD family member 3)
- SPTBN1 (spectrin beta, non-erythrocytic 1)
- CENPF (centromere protein F)
- BRWD3 (bromodomain and WD repeat domain containing 3)
- UBE2B (ubiquitin conjugating enzyme E2 B)
- AKAP9 (A-kinase anchoring protein 9)
- CDK19 (cyclin dependent kinase 19)
- TPX2 (TPX2 microtubule nucleation factor)
- PHIP (PHIP subunit of CUL4-Ring ligase complex)
- GAS2L3 (growth arrest specific 2 like 3)
- ANXA2 (annexin A2)
- PTBP3 (polypyrimidine tract binding protein 3)
- WSB1 (WD repeat and SOCS box containing 1)
- RTN4 (reticulon 4)
- LCORL (ligand dependent nuclear receptor corepressor like)
- AFF4 (ALF transcription elongation factor 4)
- SPSB1 (splA/ryanodine receptor domain and SOCS box containing 1)
- APP (amyloid beta precursor protein)
- ZNF654 (zinc finger protein 654)
- CNNM2 (cyclin and CBS domain divalent metal cation transport mediator 2)
- NT5C2 (5'-nucleotidase, cytosolic II)
- KLF7 (KLF transcription factor 7)
- FOXO3 (forkhead box O3)
- MICU1 (mitochondrial calcium uptake 1)
- NKTR (natural killer cell triggering receptor)
- YEATS2 (YEATS domain containing 2)
- WDFY1 (WD repeat and FYVE domain containing 1)
- GBE1 (1,4-alpha-glucan branching enzyme 1)
- NPEPPS (aminopeptidase puromycin sensitive)
- SERINC1 (serine incorporator 1)
- NRIP1 (nuclear receptor interacting protein 1)
- B4GALT5 (beta-1,4-galactosyltransferase 5)
- XPO1 (exportin 1)
- TMSB4X (thymosin beta 4 X-linked)
- IGF2R (insulin like growth factor 2 receptor)
- ASAP1 (ArfGAP with SH3 domain, ankyrin repeat and PH domain 1)
- IL1RAP (interleukin 1 receptor accessory protein)
- UBR5 (ubiquitin protein ligase E3 component n-recognin 5)
- HNRNPA1 (heterogeneous nuclear ribonucleoprotein A1)
- BIRC6 (baculoviral IAP repeat containing 6)

Decreased expression (100):
IGFBP3, GLIS3, IQCJ-SCHIP1, HMGA2, CDH13, FTH1, TMSB10, COL6A3, FTL, MAGI2, IMMP2L, FRMD4A, IER3, PHLDA1, PAPPA, AGAP1, VEGFA, KCNMA1, GAPDH, P4HB, HLA-B, EGR1, RAI14, VCL, FN1,
EFNA5, IL1RAPL1, TPM1, SOX5, CTSD, NHS, DST, CLMP, EGFR, C3, ZSWIM6, ADAM12, FRMPD4, AKAP12, ABCA1, HLA-A, CD44, IFIT2, EEF2, ASPH, TGFBI, SAMD3, HMGA1, SERPINE1, ACTG1,
TMEM132D, VIM, FBXL7, NAV1, HSPA5, CITED2, AFF3, SFRP1, NABP1, RPS6, CTSB, DIAPH2, VCAN, COL5A1, ENO2, RAD51B, NRP1, INTS6, BICC1, MACF1, COL6A1, WDR27, TANC2, RNF213, ZMYND8,
ITGA3, SLC38A1, PRKG1, ZDHHC14, ADAMTS12, TENM2, BNC2, SEMA5A, PTPRK, NCKAP5, IARS1, EPAS1, PLIN2, MAML2, PKM, GRIN2A, ZBTB20, ATRX, RPS10, CNTN6, PALLD, KRT19, DPYD, RPL37A, LOX
